CRCGN008_HEPG2_24H:K23
Homo sapiens, Harmonizome dataset Carcinogenome Chemical Perturbation Carcinogenicity Signatures

clofibrate 1.36 um perturbation at 24 h in HEPG2 (Carcinogenome)

Set type: small molecule perturbation
Association: gene-small molecule perturbation associations by differential expression of gene following small molecule perturbation
Measurement: gene expression by L1000 assay

Increased expression (27):
NR1H2, CXCL2, STIMATE, P4HTM, GNAI1, INPP4B, ABCC5, CASP2, NOSIP, RPP38, IKBKE, CDPF1, GPER1, CD40, H2BC12, TIAM1, KIF5C, MAP7, HEBP1, HLA-DRA, CHN1, NPDC1, TRIM13, PLEKHG5, AXIN1,
CRTAP, ALLC

Decreased expression (17):
ADI1, ENOPH1, TLCD3A, HLA-DMA, AZGP1, CLTB, DDX3Y, ZMIZ1, CASP3, FOS, LSM6, PGM1, HSPA8, BBS7, ANKRD17, RIC8B, ZW10
